Organism: Homo sapiens
Source: Enrichr library LINCS L1000 Chem Pert Consensus Sigs
Set type: genes differentially expressed after treatment with a drug or compound
Resource: https://maayanlab.cloud/sigcom-lincs/#/Download

Up-regulated or higher (239):
ID1, PCK2, TMEM131, SLC16A1, RAB32, BANK1, EPS8L2, DDX21, GNAS, CRLF1, ERVMER34-1, MMP12, KRT16, LAP3, DNAJB9, SFTPA2, LOX, ACKR3, PRR7, XPOT, PYCR1, ASNS, COL9A2, CA2, EIF2AK3,
CAPG, RELN, LTF, NOLC1, CXCL9, ADGRA3, ZNF84, ELN, ALCAM, PAMR1, HBB, BMP2, VEGFA, PSAT1, PDIA4, CHFR, INHBE, RTN3, WSB2, SEL1L3, MT1M, HMOX1, LYZ, CRYAB, TALDO1,
SLC7A1, TTLL7, DENND5A, RPS4Y1, SMURF2, GUCY1A1, SLC2A1, KIF1A, GRB10, CAMK2B, SORT1, SLC38A1, NFATC3, SFTPC, CHORDC1, GAB2, LITAF, AGPAT5, DPYSL2, PCP4, DDIT4, MLF1, RMDN3, CTSK, EIF2S2,
MMP10, RPL10, PRSS8, SELENBP1, ADAM9, ARHGEF2, ZSCAN18, CCL19, IDO1, GLUL, COL4A5, PPIB, TGFA, REXO2, TPBG, ARPP19, HSPB8, DCTPP1, EIF4EBP1, GAL, LTB, FHL1, RUBCN, ADCY2, CEMIP,
KDM5D, RNASET2, HSPH1, GCA, ATF4, C1QB, DLC1, DDIT3, ST14, PDGFA, PLEKHB1, ASCL1, EML1, FADS3, FASTKD5, SYT11, CBS, GLS, CHI3L1, TXNRD1, SPINT1, RAN, SH3BGR, DDAH1, MOXD1,
TFRC, SFN, CEBPG, HIGD1A, SST, NUPR1, TAGLN, TRIB3, SLC7A11, EXPH5, G0S2, MAPKAPK5, STK26, NEBL, MZT2A, HBD, ESRP1, CHAC1, SDS, METTL8, TES, KIF1C, GALNT3, PSMD13, KBTBD11,
HYOU1, SDC2, TPD52L2, MFAP4, KCTD14, ANOS1, ZNF91, NR2F6, DDX3Y, IFRD1, ATP13A2, XBP1, HOMER1, ASPN, RRAS2, MICAL2, PDZD8, RSL24D1, TJP2, HSPA8, DEFB4A, WFDC2, STK39, PHGDH, MBP,
PLS3, UGP2, DPT, P2RX5, CXCL10, MAP7, F3, ASS1, HSPA6, ANK2, MUC5AC, ZNF239, CAPN6, SHMT2, PRUNE2, SUPV3L1, FAM171A1, MTHFD2, PDCD10, RGS5, ARAP2, CDK2AP1, STC2, THAP12, ANXA3,
ZNF195, SSB, JAG1, TRIAP1, INHBA, ATP6V0E2, FRS2, BHMT2, RAP1GAP2, TUBB2B, PTPRK, HAMP, SLC25A24, CHRNA3, LARP6, PDIA6, SERPINH1, APLP1, FICD, EPCAM, DYNC1LI2, DCLRE1C, SLC75A1, GOLIM4, F12,
GREM1, RTN1, PFN2, SLC7A5, HSPA5, DNAJC10, TXNDC9, CLDN3, S100A2, EIF1AY, CXCL14, TUBB2A, TIMM22, PXMP2

Down-regulated or lower (242):
ACOX2, ACSF2, ACVR1B, ADA, AGTR1, AHNAK, AKAP7, ALDH1A2, AMIGO2, ANPEP, AOX1, APOBEC3B, APOD, APOLD1, ARHGEF3, ARID5B, ASB9, ASPM, ATP1A1, AUH, BCAR3, BIRC5, BUB1, C7, CAMK2N1,
CAPN2, CAV1, CAV2, CCNA2, CDC20, CDC25B, CDC25C, CDCA3, CDKN3, CENPF, CEP55, CFD, CHN2, CHST7, CLDN8, CLEC11A, CLEC2B, COPS7A, COX17, CREBL2, CRYBG1, CSGALNACT1, CUL4B, CX3CR1, CXCL5,
CYP3A5, DAPK1, DEPDC1, DGLUCY, DHRS2, DHRS3, DLGAP5, DLK1, DMD, DOCK10, DPYD, DUSP5, E2F2, EFHD2, EFNA1, EGR1, EMP1, ETNK1, F13A1, FABP1, FAM117A, FDFT1, FDPS, FGF13, FGG,
GABRE, GAS1, GBP2, GPAA1, GPATCH8, GRAMD1B, GRAMD1C, GSTA4, HBP1, HJURP, HMG20B, HMGCR, HMGCS1, HMMR, HOXB7, HOXC6, HPF1, HPGD, ID2, IFI16, IFI44, IFI44L, IFIT1, IGF2BP3, IGFBP2,
IGFBP4, INAVA, INSIG1, INTS8, IQGAP2, IRF2, IRS2, ITGA6, ITGB3, ITM2A, JADE2, KIF11, KIF14, KIF15, KIF18A, KIF20A, KIF23, KIF2C, KIF4A, KLHL9, KLK2, KMO, KRT15, KYNU, LDLR,
LEF1, LETMD1, LMO2, LPAR6, LPXN, LY6E, MAF, MAGEA12, MAGEA3, MAGEA6, MAGED2, MGP, MKI67, MMD, MRPS16, MSMO1, MTMR11, MX2, MYOF, NBR1, NCALD, NDN, NDUFAF3, NEDD9, NEFH,
NEK2, NEK9, NID2, NR1H3, NR5A2, NRN1, NRP1, NT5DC2, NT5E, NTS, NUDT11, NUSAP1, OARD1, OAS1, OPN3, PBX1, PCK1, PDE4B, PDGFD, PDK4, PDZRN4, PEG10, PEG3, PIGP, PLAG1,
PLK1, PLPP1, PLSCR4, PNRC1, POLE2, PRKCA, PSPC1, PTCH1, PTTG1, RAB29, RARRES1, RBM47, RHOB, RHOBTB3, RNF128, RRM2, SCD, SCGB2A2, SERINC5, SERPINB9, SFRP1, SGCE, SLC1A1, SLC26A2, SLC30A10,
SLC3A1, SLC7A7, SMARCA1, SMC1A, SPC25, SQLE, ST6GAL1, STAR, SVIL, TAF9B, TBC1D31, TBC1D4, TBX3, TCTA, TFAP2C, TFPI, TGFBR2, TIPARP, TKTL1, TLN1, TLR4, TM4SF1, TM4SF20, TM4SF4, TMCO6,
TMEM135, TNFAIP3, TNFRSF17, TNFSF10, TNS3, TOP2A, TOX3, TPM2, TPTE, TRIB2, TRPM4, TSC22D1, TSPAN8, TTK, VAMP1, VPS28, VSNL1

Gene list: Angiogenesis-Inhibitor
